Organism: Homo sapiens
Source: Enrichr library RNAseq Automatic GEO Signatures Human
Set type: genes differentially expressed between conditions of a GEO RNA-seq study

Up-regulated or higher (250):
JAK1, ORAI3, C6orf89, VAT1L, SYNRG, OTUD5, CNOT6L, HGSNAT, RREB1, AKNA, CALHM2, AFF1, MT-ATP6, PNRC1, DBP, UTF1, MMP25, SEPTIN6, BCL6, SPN, RIN3, SLC25A23, FBRS, SEMA4B, ZNF385A,
MKI67, EEF2K, TIMP2, PREX1, VIM, WDTC1, AHNAK, FLNB, ZC3H4, ITGAL, IGF2R, SNX20, SETD1B, CSPG4, GOLGB1, DNASE2, NCKAP5L, HUWE1, MYADM, ATG13, NIPAL3, GSN, TMT1A, WNK1, HECA,
MMP24OS, RHOBTB2, BNIP3L, TIFAB, ZER1, THBD, PHF21A, PHLPP1, FUCA1, AFF3, APBB1IP, CX3CR1, CBFA2T3, MYO9B, ATG2A, MED13L, TIPE1, MYBPH, ZYX, F13A1, HNRNPUL1, IDS, WASF2, PRKCB, CITED4,
TBL1X, ETS2, SLC8A1, ZMIZ1, RUNX3, SH3PXD2A, ZNF768, PRDM1, SSH2, PBXIP1, SLC37A2, SKI, NCOA2, CCNG2, PLD4, MICAL2, DISC1, ADGRE2, MT-ND5, TP53, SP9, PRRC2B, BTBD2, PLPPR3, FAM89B,
TPP1, CTDSP2, MYO18A, MRC2, SH3TC1, IL10RA, FBXL20, SIDT2, GMIP, CIT, ANPEP, NIPBL, PADI2, ZNF629, MADD, ZKSCAN1, MLXIP, ZNF217, KCNQ3, UBE4B, LEMD2, ATXN2L, PLXDC2, PDPR, B3GNT7,
MPZL1, SAP30L, MTND2P28, CD84, CBL, SORL1, ZDHHC24, NFIC, MYH9, CUL4B, LILRB4, CRIP1, CDK19, DHTKD1, GAB2, STAT2, FOXN3, CYP1B1, PARP4, CTNNBIP1, CREBBP, HBP1, ZNRF2, VRK3, BMF,
RBM33, AP5B1, RERE, MRTFA, MT-ND4L, CSF1R, CENPF, ACTMAP, CAPN1, UBR4, TTC7A, CLSTN1, FRY, RNF213, CBX5, PIK3R2, ACSS2, MT-CYB, RMI2, AKAP13, LINGO3, H1-10, CST3, PIP5K1C, NOTCH2,
SEMA4A, INSR, SLC35E2B, BHLHE40, CIC, ARID1A, POLR2A, VPS51, PECAM1, ARHGAP25, SLC5A3, DOCK8, CNN2, TMEM160, ZMYM3, STK38, ARHGEF40, IQGAP1, PTGER4, HSPG2, FZD2, CCR2, PITX1, GNA15, CDKN2C,
CCDC170, MT-ND4, AGO4, SRGAP2, PRR12, MTATP6P1, TNS3, ATP2B4, SLC15A3, SPTAN1, ZNF469, RCSD1, OPHN1, MPEG1, SCAF1, ZNF865, HMX3, DTX4, MT-ATP8, FMNL1, CTD-2576F9.1, NUMA1, NFATC2, PRRC2A, RFFL,
FCHSD2, ARHGAP23, SNAP29, MARF1, CDK13, TLN1, CUX1, GIMAP8, KAT7, SH2B3, PDCD4, NCOR2, IL10RB, KLHL24, APOBR, HCK, SLX4, NECTIN1, ABCB10, KDM3B, SPECC1, MAVS, LMNA, EP300, FAM110A

Down-regulated or lower (250):
ACSL1, ALDH1A1, AMD1, ARPC5L, ATAD3B, ATF4, ATP5F1C, ATP5F1E, ATP5MK, ATP6V1G1, B3GALNT1, BOLA3, C1D, C3AR1, CA2, CALM2, CAMKK1, CAPZA2, CARNMT1, CBX3, CCDC59, CCL2, CCND2, CCNE2, CCNH,
CCT2, CD14, CD46, CD55, CFAP298, CHORDC1, CHRNA5, CHUK, CIPC, CISD2, CKAP4, CLEC5A, CMC2, CMSS1, CNBP, CNIH4, CNPY2, COX7B, CSNK1E, CTPS1, CTSC, CXCL8, CYCS, DCAF13, DCUN1D5,
DDIT3, DDX1, DDX18, DDX21, DDX3X, DESI1, DHX15, DIMT1, DMAC1, DNAJA1, DNAJC10, DNAJC2, DNTTIP2, EBNA1BP2, EEF1E1, EIF2S2, EIF3J, EIF4E, ELOC, EMG1, ENOPH1, ETV4, EXOSC9, FABP5, FAM3C,
FAR1, FKBP4, FPR2, GCA, GLS, GNG10, GNL3, GON7, GPATCH4, GPR84, GTPBP4, HEATR3, HIGD1A, HK2, HMOX2, HSP90AA1, HSPA8, HSPE1, HSPE1P3, HYAL2, ID1, IDH3A, IFRD1, IL1RAP, IMPA1,
JMJD6, KCNK5, KIF21B, LGALS12, LRRC4, LSM1, LSM10, LTV1, LYAR, MAD2L1, MAK16, MANEAL, MCTP1, MFSD2A, MIX23, MLKL, MOB4, MPHOSPH10, MPHOSPH6, MRPL1, MRPL13, MRPL17, MRPL21, MRPL3, MRPL32,
MRPL36, MRPL42, MRPL50, MRPS21, MRPS23, MRTO4, MTHFD2, MTRR, MZT1, NAE1, NARS1, NDUFAF4, NDUFS5, NGDN, NIFK, NIP7, NMD3, NOC3L, NOL11, NOL12, NOP10, NOP56, NSUN2, NUP58, NUP88,
OAT, ORMDL1, OTUD6B, PACRGL, PAICS, PAK1IP1, PALS2, PDCD10, PDSS1, PFDN2, PGAM5, PHACTR3, PHF5A, PIM1, PLD6, PNO1, PNP, PNPT1, POLR2H, POLR2K, POLR3G, PPAT, PPP1R14BP3, PSMA3, PSMA4,
PSMA6, PSMC1P1, PSMC6, PTRH2, PUM3, PYCR3, RANBP6, RBBP8, RDH10, REXO4, RFK, RGS16, RLIG1, RPE, RPF2, RPIA, RPL26L1, RPS27L, RRP7A, RRP9, S1PR3, SBDS, SDHAF3, SELENOT, SENP3-EIF4A1,
SF3B6, SH3BP5, SIRPB1, SLC25A17, SLC2A3, SLC39A14, SLC39A8, SLC3A2, SLC5A6, SLC7A5, SNRPG, SORD, SRGN, SRP19, SRPK1, SRSF7, TDG, TEFM, TEX30, TFB2M, TIMCC, TIMM17A, TIMM8A, TMEM167A, TMEM38B,
TMTC2, TOMM5, TOMM6, TRGC1, TRIAP1, TRMT10C, TRMT61A, TRUB1, TUBA4A, TXNDC9, UAP1, UBA2, UBE2E1, UMPS, UTP14A, UTP15, UXS1, VRK1, WDR36, WDR43, WDR75, XBP1, YRDC, ZC3H15, ZNRD2

Gene list: Flt3-Itd Flt3 Inhibitors Hours GSE121272 2
Study: GSE121272
